LTBR_INHIBITION - 2 Days_GDS2004_734_mouse_Lymph nodes (MG-430A)
Mus musculus (genes given as human orthologs), Harmonizome dataset GEO Signatures of Differentially Expressed Genes for Gene Perturbations

Study: GDS2004
Link: http://www.ncbi.nlm.nih.gov/geo/query/acc.cgi?acc=GDS2004
Set type: gene perturbation
Association: gene-gene associations by differential expression of gene A following perturbation of gene B
Measurement: gene expression by microarray

Increased expression (266):
CATSPERG, PPM1A, SEMA3E, TNFRSF8, SHKBP1, PRKCI, EREG, KIAA0319L, ZNG1A, MAX, LECT2, SLC47A1, DEDD2, FUT9, CCDC92, TNFRSF11B, LCT, TEX10, CYP17A1, TGDS, SLCO5A1, LCK, HCK, C1QTNF3, NSMCE3,
THOC7, SCN9A, MINPP1, GLIS1, NRG3, DPCD, CD14, ZNF689, MITD1, SRPX, GTF2H3, PLPPR4, MADD, COX20, LYZL1, ZNF219, ESRP1, HOXB2, RFC1, PHYHIPL, PHIP, PPARGC1B, GABRB2, PCSK4, HSD11B2,
ZSCAN22, BLOC1S4, EPM2A, TRPM7, TFF3, FGF10, CDC37, ADRB1, ATRN, RNF151, ANXA5, UBE2D4, TMEM37, TEAD1, ADIPOQ, SEL1L3, TET1, PCDHB15, MTARC2, DDX51, SUCNR1, PEX2, EMP1, USP43, SMPDL3B,
RANGRF, ZC3H18, SARAF, COL16A1, HIRA, C1QTNF1, IGF1, SLC40A1, MAGIX, ZNF865, BAG2, HYOU1, IFT122, TRIM6, PHLDA1, CALML4, FOXB1, GBP6, TNK1, SCGB3A2, TMED9, IGFBP4, CCN5, TYW1, WIF1,
PNRC1, CHMP4C, DCAF4, SAMD11, MIA, BDKRB2, SLC6A14, ATP5F1C, TLR3, NANP, MEP1A, NKAPL, ANGEL1, FBXO16, MED6, XPR1, CLEC6A, ARSG, CXCL12, ANAPC13, RFNG, TBK1, SOX3, MMP3, TNC,
TNFSF13B, CABP4, MKI67, ATP12A, GSK3B, TRIM15, CHRDL2, COL14A1, SKI, GCKR, BHMT, GRAMD4, LGMN, TBL1XR1, IL7, CCN1, GRIN3B, MTFR1L, HTR2B, LOXL1, DHX16, ID4, HELB, JAG1, CDH1,
SLC9B2, ITGB3, FABP2, GRB10, GRSF1, ATP5PB, UTF1, EPHB2, ALDH1L1, SHISA2, LRRN1, CLGN, FCGR2A, MGP, CAPN3, DELE1, PDGFRB, TWF2, SSR3, PTK2, CLEC14A, JPH1, DAO, DNAJC8, POSTN,
NF2, SLC7A8, CD84, CD5L, ZPBP, TIE1, AMMECR1, HOXC13, HTR2C, NEXMIF, SFTPA1, MUC13, THPO, MMP13, GABRR2, CLPS, MSI1, PFKFB3, KRT71, PRELID3A, ABCC9, SNRNP70, NAT1, GABRA3, PAPSS2,
DUSP16, GCAT, EPB42, MPEG1, CCL11, LRP1B, TRAF6, CARHSP1, SCML4, POU2F2, COL1A1, GPC4, PEX26, CC2D1A, CLDN5, MRM2, AHNAK, ADGRE1, PANK1, DTX2, WSB1, ADAMTS7, GNRHR, OLIG3, PITPNM2,
SCRT1, ZBTB20, FAM53C, G6PC3, PON1, SUPV3L1, LUM, GDF2, ATP2A1, UCKL1, PHLDB1, LRRC23, SEBOX, HMGCR, OR10J5, CTNNA2, PLAT, BRCC3, COL3A1, PPIE, LYPD8, ECHDC1, ACAA2, CXCL14, SYNE4,
TRIM29, CIMIP2A, CEND1, PSENEN, TREM1, ELP5, PCDH8, RLF, TRIM24, PDE3A, PTX3, PTGFRN, SLC25A39, TBX6, PAX7, RPP14

Decreased expression (214):
SOX2, MBL2, DNM1L, KLHL2, IL12RB1, ATP9A, KATNA1, SMARCA1, MPP2, CNBP, ATF6, ALOX12B, FAM32A, PDZK1, PTGIR, IL7R, SULT2B1, MYH2, EIF5A, MYO1B, CCL24, ENPP2, PRKD1, CCDC88A, CCND1,
MAPRE1, SIPA1, SINHCAF, ST13, EXOC8, KDM5A, SCMH1, GLIPR1L2, TOX, CIDEA, RNF220, SERPINA1, SLC15A5, HSPA1L, ILKAP, PADI2, OLFM3, GSDMC, CPT1A, UBD, PROM2, FTSJ3, MAP3K4, DGKZ, CLCN5,
QTRT1, GAMT, KRT19, REG1A, CACNA1H, MFGE8, TMEM38A, ADAR, ANG, HSF2, TRPM8, GCH1, NIBAN2, COX7A2, TMEM71, CLVS1, KIRREL1, ADCYAP1R1, DRC4, ZNF326, PGLYRP1, SERPINA10, CHST4, SYNPR, SCNM1,
AVL9, LOXL2, ERCC1, HTT, PRKD3, CRIP3, MDH1, SLC15A1, PLEKHA2, NPEPL1, ELOC, ARIH1, TPBG, SLC6A15, NAT8B, DRD3, GSTA3, CXCL13, CFH, GALR2, BZW1, KCND3, OLIG2, MARCHF5, STXBP3,
BORCS5, NCAM1, TMEM129, ADIPOR2, NYNRIN, MIS12, OGFOD2, WFDC5, PSORS1C2, IRF7, CADM1, CCL19, LHX2, SPOCK3, UBQLN1, VCF1, LCN8, GLRB, BCAP29, KANK3, RBM43, ETFRF1, KRT77, ADAM20, SNRNP27,
GCK, DNASE2, OVCA2, CLCN6, PAFAH1B2, SLC38A2, UPP2, COCH, PLIN4, SLC10A6, SGCE, SLC22A5, SLC10A2, GTF3C2, MORC3, FMOD, MDM4, CLU, MED12, NNAT, UBA5, ETNK1, CYP8B1, YIF1A, HSPA14,
SLC26A1, LNX2, SPATS2L, COA7, SFT2D1, IDUA, SLC12A4, KCNA3, LYZ, POR, MSLN, LPAR3, FAM169A, SOX10, DHRS1, ZNF524, RND3, MYF5, MRPS6, TEPSIN, ING1, KCNQ5, HTR1A, DSC3, GAL3ST1,
CTNNA1, COLQ, THOC1, SPCS3, SNAP91, SMAD3, MEOX2, WFDC2, ANKRD46, ASB14, DNAJC28, ACTR1A, EQTN, BST1, GPR155, FAP, TTC7B, NNMT, CCND3, AFG1L, COX17, ZNRF2, CPEB2, TRMT5, EDARADD,
CETN3, KCNN4, IFFO1, TUB, DSC2, TRIP12, FECH, LYSMD3, NPR3, FBXO11, UBE2W, SLC15A2, SPAG5, FAM151A
